Gene set: Vitamin K4_NCI-H2030
Species: Homo sapiens
Database: Harmonizome dataset Tahoe Therapeutics Tahoe 100M Perturbation Atlas
Description: Vitamin K4 perturbation in NCI-H2030 cell line (Tahoe Therapeutics)
Set type: drug perturbation
Association: gene-drug perturbation associations by differential expression of gene following drug perturbation
Measurement: gene expression by RNA-seq

Increased expression (100):
- GRAMD1B (GRAM domain containing 1B)
- CYP1B1 (cytochrome P450 family 1 subfamily B member 1)
- TXNRD1 (thioredoxin reductase 1)
- CCNL1 (cyclin L1)
- WDR43 (WD repeat domain 43)
- NRG1 (neuregulin 1)
- HSP90AB1 (heat shock protein 90 alpha family class B member 1)
- NAMPT (nicotinamide phosphoribosyltransferase)
- DGKD (diacylglycerol kinase delta)
- CFLAR (CASP8 and FADD like apoptosis regulator)
- ZFAND3 (zinc finger AN1-type containing 3)
- ANKRD11 (ankyrin repeat domain 11)
- MACF1 (microtubule actin crosslinking factor 1)
- NPC1 (NPC intracellular cholesterol transporter 1)
- BIRC3 (baculoviral IAP repeat containing 3)
- NCEH1 (neutral cholesterol ester hydrolase 1)
- HNRNPA1 (heterogeneous nuclear ribonucleoprotein A1)
- FGB (fibrinogen beta chain)
- PLOD2 (procollagen-lysine,2-oxoglutarate 5-dioxygenase 2)
- PFDN2 (prefoldin subunit 2)
- IST1 (IST1 factor associated with ESCRT-III)
- CPNE8 (copine 8)
- USP3 (ubiquitin specific peptidase 3)
- SPTBN1 (spectrin beta, non-erythrocytic 1)
- IFIT2 (interferon induced protein with tetratricopeptide repeats 2)
- SYNCRIP (synaptotagmin binding cytoplasmic RNA interacting protein)
- PNISR (PNN interacting serine and arginine rich protein)
- RTN4 (reticulon 4)
- HIF1A (hypoxia inducible factor 1 subunit alpha)
- TPM3 (tropomyosin 3)
- NPM1 (nucleophosmin 1)
- GPAT3 (glycerol-3-phosphate acyltransferase 3)
- SP3 (Sp3 transcription factor)
- SREK1 (splicing regulatory glutamic acid and lysine rich protein 1)
- MNAT1 (MNAT1 component of CDK activating kinase)
- HNRNPH3 (heterogeneous nuclear ribonucleoprotein H3)
- EIF4A2 (eukaryotic translation initiation factor 4A2)
- HNRNPA3 (heterogeneous nuclear ribonucleoprotein A3)
- TCEA1 (transcription elongation factor A1)
- SERINC1 (serine incorporator 1)
- WWOX (WW domain containing oxidoreductase)
- PNN (pinin, desmosome associated protein)
- APP (amyloid beta precursor protein)
- PPM1B (protein phosphatase, Mg2+/Mn2+ dependent 1B)
- TNKS (tankyrase)
- MAP2K1 (mitogen-activated protein kinase kinase 1)
- PHF3 (PHD finger protein 3)
- EIF3A (eukaryotic translation initiation factor 3 subunit A)
- TBC1D8 (TBC1 domain family member 8)
- ZNF292 (zinc finger protein 292)
- SRSF5 (serine and arginine rich splicing factor 5)
- CD109 (CD109 molecule)
- AKAP12 (A-kinase anchoring protein 12)
- MATR3 (matrin 3)
- CNOT6L (CCR4-NOT transcription complex subunit 6 like)
- SCAF8 (SR-related CTD associated factor 8)
- KHDC4 (KH domain containing 4, pre-mRNA splicing factor)
- XRN2 (5'-3' exoribonuclease 2)
- SSH1 (slingshot protein phosphatase 1)
- SMAD3 (SMAD family member 3)
- RUNX1 (RUNX family transcription factor 1)
- RB1CC1 (RB1 inducible coiled-coil 1)
- ANKRD12 (ankyrin repeat domain 12)
- ABCC2 (ATP binding cassette subfamily C member 2)
- YY1AP1 (YY1 associated protein 1)
- SIN3A (SIN3 transcription regulator family member A)
- XPO1 (exportin 1)
- CCNY (cyclin Y)
- TERF2IP (TERF2 interacting protein)
- BIRC2 (baculoviral IAP repeat containing 2)
- ZMYND8 (zinc finger MYND-type containing 8)
- KLC1 (kinesin light chain 1)
- SWAP70 (switching B cell complex subunit SWAP70)
- TSR1 (TSR1 ribosome maturation factor)
- FBXL20 (F-box and leucine rich repeat protein 20)
- NUP58 (nucleoporin 58)
- ARHGEF12 (Rho guanine nucleotide exchange factor 12)
- WRN (WRN RecQ like helicase)
- ITSN2 (intersectin 2)
- LUC7L2 (LUC7 like 2, pre-mRNA splicing factor)
- KDM3A (lysine demethylase 3A)
- HNRNPM (heterogeneous nuclear ribonucleoprotein M)
- EPC1 (enhancer of polycomb 1)
- YES1 (YES proto-oncogene 1, Src family tyrosine kinase)
- ATXN1 (ataxin 1)
- STAT1 (signal transducer and activator of transcription 1)
- RBM25 (RNA binding motif protein 25)
- USP22 (ubiquitin specific peptidase 22)
- SUMO1 (small ubiquitin like modifier 1)
- DOCK3 (dedicator of cytokinesis 3)
- CDC42SE2 (CDC42 small effector 2)
- TRA2B (transformer 2 beta homolog)
- IMMP2L (inner mitochondrial membrane peptidase subunit 2)
- RFFL (ring finger and FYVE like domain containing E3 ubiquitin protein ligase)
- SAMD12 (sterile alpha motif domain containing 12)
- GOLM2 (golgi membrane protein 2)
- UCK2 (uridine-cytidine kinase 2)
- LYPLA1 (lysophospholipase 1)
- NEK7 (NIMA related kinase 7)
- AVL9 (AVL9 cell migration associated)

Decreased expression (100):
GAPDH, TMSB10, ROBO2, MT2A, FTL, HSP90AA1, IGF2, VIM, DOCK4, ACTG1, EGR1, TFPI2, POTEF, FTH1, PM20D1, HNRNPC, PABPC1, CMIP, HSP90B1, SLC38A2, THSD4, P4HB, SEMA3C, ARIH1, HSPA5,
GPRC5A, KYNU, PKM, ELL2, FOSB, PDLIM5, PFN1, CFDP1, SERPINE2, AP2B1, ANXA1, ERO1A, PDE4D, NR4A2, PDE10A, XRCC5, CITED2, ARHGAP26, RPL19, PLS3, CUX1, MAML3, PHLDB2, SMOC1, S100A10,
SHANK2, FMNL2, BASP1, COPA, CYP24A1, PITPNC1, FLNB, INO80, RICTOR, PHLDA1, FNDC3B, ERBIN, RHOA, LRPPRC, SCD, SLC35F3, BRD2, RPL28, HDLBP, AP3B1, HLA-A, FUS, CAPZB, NEGR1, S100A6,
CALR, KCNMA1, GNB1, IL6, SEC31A, TPI1, LMNA, RAD51B, ZSWIM6, S100A11, AP1G1, FOS, RPS27A, BMPR1B, SLC2A3, JMJD1C, MTHFD1L, RPS6, LOC102724023, MLF1, RERE, PMEPA1, RRP12, IER3, PTPRM
